Organism: Rattus norvegicus
Source: Enrichr library Drug Perturbations from GEO
Set type: genes differentially expressed after treatment with a drug or compound
Resource: http://www.ncbi.nlm.nih.gov/geo/

Up-regulated or higher (301):
A1cf, A1I3, Aass, Abca4, Abca7, Abcc6, Abcc8, Abhd14a, Abhd5, Acadsb, Ace, Ace2, Acmsd, Acox3, Acyp2, Adamts5, Adamts7, Adk, Afg1l, Agt, Ahsg, Alb, Aldh18a1, Aldh1b1, Aldh2,
Aldh6a1, Ambp, Ammecr1l, Angpt1, Ankrd42, Anpep, Apoc1, Apoh, App, Aqp11, Arg2, Arhgef19, Arl6ip6, Asgr1, Asgr2, Aspg, Atp11a, Atrnl1, Azgp1, Babam2, Bbs9, C4a, C5, Cabyr, Cadps2,
Camkmt, Ca7, Ccl20, Ccl24, Cd302, Cdh2, Cdkal1, Cfap263, Cfi, Cftr, Chn2, Cidec, Cmss1, Cpe, Cpq, Crk, Crppa, Cryga, Cryz, Csad, Cubn, Cyp2c11, Cyp2d1, Dhrs7, Dio1,
Dis3l2, Dmbt1, Dmgdh, Dmrtc1c1, Dnajc6, Dpyd, Dpys, Dym, Dync2h1, Eaf2, Efhc2, Egfl6, Elovl5, Etv5, Exoc4, Exoc6b, F2, Fabp1, Fads1, Far1, Fars2, Fbxo36, Fgf13, Fhit, Fmnl1,
Focad, Ftcd, Galnt14, Gba3, Gbp2, Gc, Gcgr, Gfra1, Ghr, Gmds, Gnai3, Gnaq, Gng13, Gphn, Gpm6a, Grem1, Grhl1, Guca2b, Gucy1b2, HIST2H2AA3, HIST1H2BH, HIST1H4B, Hao1, Hck, Hnmt,
Hoxb3, Hp, Hsd17b1, Il18, Immp2l, Itga6, Kl, Klk1c10, Lancl2, Lap3, Limch1, Lman1, Btbd9, LOC100362543, LOC100363987, LOC100365150, LOC259245, Serpina3l, Ly6al1, Albfm1, LOC363306, Mgam, LOC680097, Rup2l1, Lrmda,
LOC683751, LOC684841, Gpc6, Lrp2, Maf, Mal2, Mbl1, Mcf2l, Mcoln2, Megf11, Melk, Mep1b, Met, Mfap3, Mia3, Mitf, Mlc1, Mmut, Msra, Mylk3, Myo5a, Nat8b, Nefm, Nek5, Neto2,
Nfia, Nkain1, Nkd2, Nnmt, Nubpl, Oacyl, Oat, Obp3, Palm2akap2, Pamr1, Pc, Pcca, Pcdh17, Pcdh9, Pcmtd1, Pcsk1n, Pcsk6, Pde1a, Pdgfc, Pgam2, Pgm5, Phkb, Pip4k2a, Pla2g6, Plcb1,
Plekhb2, Postn, Ppic, Ppm1k, Prep, Prim2, Prkca, Prkce, Prlr, Proc, Prom1, Prune2, Ptprg, Ptprn, Pzp2, Qtman, Rab38, Rabgap1l, Rarres1, Rasa2, Rdh16, Bmerb1, Urah, RGD1560210, Gtpbp4,
Pdxkl1, Rgn, Rig1, Rimbp2, Rnf40, Rnls, Ros1, Rspry1, Rsrc1, Rundc3b, Rup2, Scd, Scfd2, Scg5, Sectm1b, Septin8, Serpina1, Serpina3c, Serpinf2, Sfxn5, Sh3bgrl, Sil1, Slc10a1, Slc15a2, Slco1a8,
Slc22a13, Slc22a2, Slc22a7, Slc23a1, Slc25a13, Slc25a21, Slc25a30, Slc30a1, Slc39a8, Slc41a2, Slc6a18, Slco1a1, Slco1a6, Slfn3, Smim5, Snca, Snd1, Snx8, Spatc1, Spidr, Spo11, St6gal1, St6galnac3, Stc1, Stt3a,
Sugct, Sult1c2, Sult1e1, Sult4a1, Tango6, Tbc1d1, Tet3, Tff3, Tfrc, Tgoln2, Tnfrsf11b, Trappc9, Trib2, Tspan1, Ttc21b, Ttpa, Ttr, Tuba8, Tubb2b, Vps13b, Vps13c, Vps41, Vwf, Wdpcp, Zkscan1,
Zp2

Down-regulated or lower (299):
Plk2, Srpx2, Sars2, Amigo1, Nthl1, Spdl1, Tmbim1, Trim16, Prc1, Ccna2, Tubb5, Srebf1, Jun, Ctsk, Rad51, Pclaf, Nqo1, Bcl6, Hebp1, HIST1H3F, Fam111a, Akr1c8, Kif22, Arhgap11a, Zfas1,
Aox1, Nuf2, Haus4, Rrad, Mki67, Cpxm1, Pbk, Impdh2, Racgap1, Cenpq, Dnph1, Tf, Tk1, Kif20a, Abcc2, Gstm5, Gpalpp1, LOC100909675, Akr1b10, Cysrt1, Egr1, Id3, Cdkn2d, LOC100909676, C2h4orf46,
Pcdh19, Havcr1, Mcm7, Scn7a, Cenpk, Syce1l, Tacc3, Abca1, Nt5dc2, Cpeb1, Ncaph, Msmp, Cenps, Hmgb2, Dhodh, Cdkn1a, Pmf1, Sult1c3, Nr4a1, Maff, Tma16, Prmt2ip, Cenpf, Kif15, Slc22a15,
Irf6, Tmem265, Cdkn3, Kif18b, Parm1, Ptgr1, Gstm1, Depdc1, Cfb, Qrich2, Mcm5, Mlph, Slc46a1, Knstrn, Tle1, Hjurp, Upk1b, Gemin6, Nusap1, Scaf1, E2f1, Nfkb2, Ube2c, Birc5, Capg,
Tgif1, Dlgap5, Hspa1b, Krt15, Opcml, Fgfbp3, Cyp4a1, Spc25, Ncapd2, Cldn3, Cebpb, Rasl10a, C1qtnf7, Ncln, Eepd1, Vnn1, Kazn, Pih1d2, Ska1, Dedd2, Xkr5, Plek2, Cd14, Cyp2s1, Srxn1,
Clca4, Kif18a, Cks2, Gadd45g, Ttk, Prkcel1, Lcn2, Psca, Ccnb2, Sting1, Srd5a1, Mgst2, Stra6l, Espl1, Ubxn11, Rasgrp3, Ttpal, Ccnb1, Mcm6, Pir, Mcm2, Arhgap32, DDIT4L2, Pttg1, Gsta3,
Inmt, Rad51c, Mras, Lpar1, Aurka, Zfp275, Ang, Cdca3, Fam25a, Stmn1, Cldn6, Gdf15, Pvr, Dnajb3, Dsc2, Rrm2, Mcm8, Adgra2, Tfap4, Gmnn, Tmem107, Reep4, Anxa8, Wdcp, Nid2-ps16,
Adss1, Cenpw, Bub1, Abcb1b, Ect2, Cyp4b1, Nipsnap3b, Slc66a3, Serinc2, Eno2, Ppfia4, Ccp110, Smim3, Upk1a, Fxyd3, Nab2, UGT2B17, LOC102549726, Ihh, S1pr3, Myc, Pacsin3, Id1, Cdk1, Lmnb2,
Fam180a, Ccdc34, Mad2l1, Zfp598, Atf3, Smyd5, Parpbp, Cfhr2l1, Akr1b15, Angptl4, Spag5, Tnfrsf12a, Nup85, Tbce, Pim2, Zfp202, Ddx39a, Chaf1a, Tor4a, Cryab, Ddr1, Opn3, Pcp4, Btg2, Orc6,
Ckap2, Uhrf1, Dctpp1, Ddx11, Foxq1, Sprr1a, C2cd3, Phldb3, Ube2t, Dscc1, Upk3bl1, Cdt1, Tinagl1, Rassf9, Iqgap3, Rab3d, Map3k7cl, Plk4, Cyp2e1, Rpa2, Alx1, Gstm7, Aspm, Clba1, Kif20b,
Dhx38, Mindy4, Prmt2, Omd, Trim14, Abca5, Ccdc92, Uchl1, Pknox2, Phlda3, Lzts2, Nsd2, Cks1b, Tbc1d22b, Slc35g2, Ccn1, Zfp367, Hmox1, Tbl2, E2f8, Aldh1a3, Dusp9, Igfbp1, Aurkb, Slc20a1,
Cdc20, Mis18a, Acaa1b, Plcxd2, Ppm1j, Ccl21, Wfdc10a, Cbr3, Rdm1, Kif23, Hpdl, Apobec1, Upk3a, Foxp2, Mdc1, Gpx2, Lypd2, Sh3tc2, Hmmr, Atn1, Top2a, Phlda2, Ugt2b7, Gstp1

Set: Monuron 8800 rat GSE51163 sample 2468
Study: GSE51163
